Organism: Homo sapiens
Source: DSigDB
Evidence: expression signature from Connectivity Map microarrays

Up in MCF7 cells (1):
- IFI6 (interferon alpha inducible protein 6)

Down in PC3 cells (1):
- RAD23B (RAD23 nucleotide excision repair protein B)

Up in PC3 cells (1):
- APP (amyloid beta precursor protein)

Compound: nimesulide
